# BRD-K36363294_I-BET151_HT29_24_h_10_um

Organism: Homo sapiens
Source: Harmonizome dataset LINCS L1000 CMAP Signatures of Differentially Expressed Genes for Small Molecules
Set type: small molecule perturbation
Association: gene-small molecule associations by differential expression of gene following small molecule perturbation
Measurement: gene expression by L1000 assay

Increased expression (72):
NTS KLF10 TNFSF10 1060P11.3 SLC5A3 H3C10 PALLD PNKP BNIP3L CADM1 SULF1 H2AC6 CCNG2 IDS ENPP1 SCAND1 PRAME TRIM2 POSTN NPIPB3 RB1CC1 ALDOC SLC16A6 BBOX1 NEAT1
TXNRD1 H1-2 ABCA1 CEMIP2 NEU1 TUBA1A DUSP14 CDC42BPA CREG1 SULT1A1 QPCT BTG1 MAF ISG15 ATP2B1 H2BC5 SPINT2 DDAH2 FADS3 RPS4Y1 KCNJ16 WIPI1 PLAU MIR22HG JAG1
CDKN1A ANKRD36B ZNF274 SGK1 GPNMB ACKR3 C11orf71 TPD52L1 SCPEP1 WASHC4 PCDH9 RETREG1 SUGCT PHYH NQO1 CYP1B1 CTSB MT1X COL11A1 HSPA1A FAM50A SQSTM1

Decreased expression (93):
ABCA8, ALCAM, AP2B1, APOD, AQP3, AUTS2, BCAT1, BIN1, C3, C7, CCNA2, CCR7, CDC42, CEACAM5, CEACAM6, CHEK2, CPA3, CRYZ, CSRP1, DKK1, DLK1, DPH2, DPYSL2, EFEMP1, EFS,
EIF1AX, EREG, FABP5, FEZ2, FOSL1, GPM6A, GRWD1, HMGB2, HMGCS1, HOPX, HSPA8, HSPB1, IFITM3, IGFBP4, JADE2, KCTD12, KLK10, KLK11, KLK6, LGALS3BP, LMNB1, LPAR1, LTF, MAL, MAP3K5,
MCM2, MFAP4, MUC16, MYC, MYRF, NIBAN1, NME1, NR2F1, NR2F2, NUP62, PAICS, PDIA3, PDLIM1, PEX11A, PLAT, POLE2, POLR1G, PTGDS, PUM3, PXMP2, PYCR1, RAB25, RAD23B, RCC1, RPIA,
S100A12, S100A9, S100P, SCEL, SEPTIN9, SHB, SLC16A3, SLC27A3, SLC35F2, SPRR3, TACSTD2, TAGLN2, TCF21, TIMM9, TM4SF1, TMEM97, XIST, YME1L1
